Strychnine-Hcl
Homo sapiens, Enrichr library LINCS L1000 Chem Pert Consensus Sigs

Set type: genes differentially expressed after treatment with a drug or compound
Resource: https://maayanlab.cloud/sigcom-lincs/#/Download

Up-regulated or higher (241):
ANXA5, KRT19, IFI27, CASP1, LPXN, GNAI1, GLUD1, LGALS3, PACSIN2, FMO3, EDNRB, SFTPA2, NETO2, TSPO, ZNF331, ASPH, FUT8, MAF, CLEC3B, CD40, ADO, TGFBR2, NUSAP1, CD86, EGFL6,
YAP1, PIK3CA, UBE2S, SUPV3L1, GALNT12, GPR87, ZNF281, SLC25A1, GREM1, MT1HL1, OLFML2A, LMO2, BCL6, PAF1, FN1, MCOLN3, KRT8, FASTKD5, S100A8, IFI6, SNAP25, TENT5C, ADH1C, ADAM9, ANKRD49,
TRIO, FAH, CUTA, ACP6, ECI2, CCL4, MT1E, TF, CXCL8, MT2A, BIRC2, OTUB1, FLT1, NPRL2, HLA-B, USP33, RGS1, QSOX1, ANXA2, GALNT7, RNF128, PLA2G4C, CLEC11A, STAB1, ERO1A,
PRMT1, PTPRM, PAN2, NCF4, LGALS1, BPIFA1, CES1, CAV2, GBE1, CCNE2, RASGRP3, TPD52L2, ACOT7, MPO, SLC38A2, LBH, NFATC4, PRKCH, EPS8, AHNAK, MT1G, CAPN2, DHCR24, NEO1, RBM34,
ZNF665, ADH1B, ZNF544, ABAT, SMIM7, PDK4, HLF, UGT2B28, BCL2A1, ADIRF, MT1X, MT1H, SCGB2A2, MED17, CD81, LYST, COL6A3, MAGEA3, TAF1D, LAMB2, PDGFD, RANBP9, TGFB1, AADAC, CNN3,
MXI1, PTPRG, AIM2, RASSF1, ABCB4, ISOC2, TIMP3, PDE8A, GGA1, SERPINA1, ADH5, FHL2, MPZL2, ELP1, CD9, TARP, NPIPA1, MMD, MCOLN1, MAGEA6, SMPDL3A, DLK1, TFRC, LECT2, FAM111A,
CLC, DNAJB4, SH3BP4, GLUD2, IRF4, NKX2-2, ZNF419, OAT, MUC5B, INPP1, CTNND1, HNRNPL, EMP1, DST, WWP1, ANKRA2, RER1, CAV1, HOMER3, COL21A1, ARHGEF40, NTS, REV3L, NPL, TP63,
CEP57, CAPN3, SAMD4A, ALG13, RNASE1, ORM1, AXIN1, AP2S1, PECR, GOLM1, BAG6, E2F2, PLD3, PON3, THBS2, DNAJC15, TYMS, FGFR2, LIMA1, CST1, HNRNPA1, KCNS3, CD36, TWIST1, SOX2,
PCDH17, UST, TKT, EIF5A, PDIA3, BEX3, NR1H2, ASNS, PHLDA1, MYLIP, MYOF, IFNG, CSTA, AKAP12, LXN, CD320, ROBO1, KRT15, HLA-DMA, ABCB1, FOXJ3, PENK, ENPEP, ENDOD1, CPA3,
PPARG, TXNL4B, PRR5, SELENOP, S100A9, UGT2A3, ENPP2, ANXA1, LPAR1, ALCAM, MUC16, ATF3, SLC12A2, SCYL3, APOLD1, SGK1

Down-regulated or lower (247):
EDNRA, ARHGEF4, CGA, COA3, SLC1A1, ZNF423, EFHD1, LAGE3, TNFRSF10B, ALDH2, IL36G, SLC15A2, SRC, ATG3, KRT14, VAPB, CHD3, GIMAP4, SLC1A3, ERC1, ARPP21, TKTL1, CX3CR1, ELF3, DENND2D,
NFU1, CA12, CD4, ASRGL1, ECM1, BHLHE40, TUBGCP3, ELN, FAM107A, IL1A, PRPF4, AUTS2, PRAME, ZFPM2, ARL5A, LAMP3, CD200, LYZ, MAP7, NDRG1, EFNB2, SLC26A2, ITGB1BP1, SCRN1, RHEB,
REEP1, PLBD1, HOMER2, RFC5, TACSTD2, YME1L1, LCP2, CYFIP2, L1CAM, CCN2, SEL1L3, IL32, ADCY9, CLGN, IRAK1, SELL, MFHAS1, KLK11, LRP8, SPON1, HOPX, RASL11B, DEGS1, ADCY1, TFAP2C,
P2RX1, SVIL, LRRC59, SLC12A1, TFPI2, DSC2, EGF, DACH1, HOXC10, ANO1, TNFRSF1A, CALCOCO2, ODC1, CASP10, DSG1, SERPINB5, PGGHG, DES, MAN1C1, VAMP8, RGS2, TGM1, LCP1, PDCD4, SLCO4A1,
DPYSL2, PCP4, LTB, TOB1, PODXL, SNRPG, CAPG, SIK1, CLIC3, EPS8L2, IL13RA2, FBXL14, PRDX1, MSRB2, CWH43, PFN2, EPHA3, ZFP36L2, ABCG1, LDOC1, MAP3K5, CNPY3, CXCL14, IRF8, GALC,
TPM2, SERPINE2, SIRT3, ZEB1, HPRT1, UMOD, CHIC2, DLD, ATP6V1F, WFDC1, GNPTAB, MOK, HSPB8, SLC3A1, CIAPIN1, EHF, HIC2, LEF1, PLEKHM1, WDR7, HBEGF, SMAD4, IMPA2, RAP1GAP2, TSPAN13,
SLC14A1, HERC5, PFKFB3, DAPK1, WNK1, TFF1, YTHDF1, LUM, GNA15, RIMS3, SLITRK5, RAB11FIP1, TNIP1, THAP11, NGRN, FBLN5, STK26, UBE2B, TTC39A, TM9SF2, RHOBTB3, ALOX5AP, SERPINB9, MN1, PPIC,
GALNT3, APOD, SOD2, COXFA4, FYB1, CHN2, TMPRSS2, SLC39A6, SPEG, SYNM, SMAD1, RAMP1, AOC1, TICAM1, RAB25, AMIGO2, CAND2, CKB, THBS4, RAB15, COL4A6, PROM1, CX3CL1, KCTD5, HOXC6,
IFT57, OPN3, AGR2, KCNMB1, GSTM3, ITGA8, POLD2, GAB2, TAX1BP3, PSIP1, LAP3, NDUFS1, COPS7A, MSX1, SHB, WWTR1, SDC2, PTGES, NCOA3, FLRT3, RUBCNL, LDLRAD4, DPYSL3, MPRIP, SPOCK2,
CYCS, ALDOB, TRAPPC3, ATP5F1E, GPM6B, JCHAIN, PALLD, FKBP1A, CPVL, TRAT1, SH3BP5, TSPAN8, IGFBP2, SLC25A44, CLDN4, NT5C2, ACTC1, IFNAR2, PRKCB, AREG, STC1, AK4
